# BRD-K52218664

Organism: Homo sapiens
Source: Harmonizome dataset LINCS L1000 CMAP Chemical Perturbation Consensus Signatures
Set type: small molecule perturbation
Association: gene-small molecule associations by differential expression of gene following small molecule perturbation
Measurement: gene expression by L1000 assay

Increased expression (263):
METRN, LGALS3, SENP7, BMP5, PPP1R37, FJX1, TRAPPC3, TNFAIP2, GNAT1, S1PR5, MROH7, ZNF768, PDZD7, SOX18, SLC6A4, TSKS, CHST2, KNOP1, PACSIN3, MSLN, PIGQ, FAM149B1, CCNJL, S100A6, SEC22A,
LIM2, RNF170, ZNF785, TEAD1, TM4SF1, ATG3, CDK17, FSCN2, PTP4A2, MRPL24, LGSN, GNG10, PWP1, DRD2, ETS1, NEU2, MPIG6B, JPH2, REXO5, RAB9BP1, QPCTL, PRPS2, CASP1, PEX26, FBXO22,
TMA16, PHLDA1, NT5M, METTL9, DACH1, PLSCR2, VCX2, SLC39A1, RAB40A, MPG, MID1, LYPD1, TXNRD3, KLF3-AS1, DUSP6, DDX4, SCRN3, FAM131A, SMAD2, GPRC5B, CCDC82, FGF18, GABRA2, FGF3, MVK,
PLCB1, LIFR, SHH, TMEM100, RAB40AL, TBX4, HIC1, PLPP2, AOAH, S1PR2, PLEKHF1, ZMYM1, FBXW4P1, LBR, IL1A, TRAPPC8, TWF2, GNGT1, QTRT2, KIFC3, ADAMTS8, AFDN-DT, CES1P1, TMEM106B, SLC49A3,
CYTH3, NTN3, NOC3L, RHOBTB2, EMD, STX6, KRT84, AAGAB, BPESC1, VSX1, SMS, GNLY, SRCAP, CDH4, KDM4D, CDH15, NPPC, ESRRB, CCDC47, FGF20, THYN1, H2AC8, ZNF711, ARF6, MTIF2,
KLHL22, PIWIL1, BMPR1A, HIF1A, STMN3, QTGAL, TYMP, TUSC3, HBQ1, GPATCH2L, ERVMER34-1, FEZ1, XCR1, HMGCL, RORB, RND3, TMEM134, ZIC1, TECPR2, EMID1, FNDC8, PGGHG, GRIA4, TLE2, GNG11,
ACBD4, TLE6, GSC2, PHF20, MAP2, MOCOS, FFAR2, SOHLH2, STEEP1, CD7, CBX3, ABCB9, CTNNA2, PIGL, ANTKMT, PRLH, SLC25A11, USP32, ANGEL2, NUCKS1, GGPS1, BABAM1, NIPSNAP2, ULK4, TNFRSF12A,
GCM2, PPEF1, SPICE1, HEY2, ZBTB33, SLC68A1, IFNW1, FZD10, NAT8B, EIF4E, GPR157, TRMT61B, CD46, CHRNE, H2BC11, CBR4, ZNF81, RYR3, C1GALT1C1, HTR7, BMP8B, RASIP1, NCKAP1, HMGN4, RAMP2,
ARFIP1, NAMPT, VWA1, CTSF, CAVIN3, ABCD2, TAPBPL, HEPH, PIWIL2, ALDH1A3, UBA3, KRT4, HMCES, SFN, TSC22D1, LIF, LACTB2, THAP9, TBC1D30, FZD8, ZBTB20, ECT2, LHX5, STK17A, KCNMB4,
NFIB, TUBB1, GCM1, RHBDL1, NEUROG3, ASB9, THSD4, BRD7P3, DENR, FBXL8, POU3F3, SV2C, PART1, CFAP43, MAPK8IP1, SOX5, AGFG1, IL5, SPAG16, OTOR, ADO, NDE1, LGALS1, RLN2, GRK1,
PTGS2, WWTR1, HIGD1B, CPB1, H3-4, SEMA4C, RRP15, PARK7, DAPK3, TMEM186, CDR1, IL17B, BRDT

Decreased expression (233):
TYW1, MAP1A, BAZ1B, GYS1, ZNF335, CDKN1A, ZNF384, CD27, IRAG2, NKRF, SCUBE3, AKAP9, TSC1, MYBL2, PRTN3, AHSA1, WAS, RPS11, TBC1D2B, GNAO1, MLEC, NIPAL2, PRCC, MKI67, PSMC4,
CCT3, SATB1, CD74, CA2, FCHSD2, GFUS, ZNF16, TCP1, WDR55, PCF11, CRELD1, PRRC2B, HSPB1, HUWE1, ZNF574, SON, LRRC59, EIF3K, RPS20, FOCAD, CSNK2A2, DENND1C, STAG3, GPSM3, UBE2Q1,
PTPN7, FKBP4, SV2A, NTSR1, VCP, HAUS5, RGS13, HNRNPL, GPI, SLC43A1, TTC3, IRF8, RAF1, CCT8, SLC29A3, ATF7IP, SAA4, ILF3, ZBTB40, RBM25, NUCLEOLIN, SLC17A9, RPL27A, RPS28, ZNF215,
SOD1, F5, CS, KMT2A, MAPKAPK3, LOX, DNAJA1, RPL14, HSPH1, MYBPC3, ZNF331, TIAL1, SMG5, PER1, OR7A5, BRPF1, ALDH1A1, ARMCX1, TLN2, XKR8, PMPCA, SUPT5H, CARD8, SLC39A14, SLC35D1,
GNAI2, GLI3, PKMYT1, HIGD2A, PCNT, GPBP1L1, CWC25, NCAPD2, RPS16, SEL1L3, HPX, PRPF8, ZNF107, ABCA1, PIP4K2B, MRPL18, TESK1, COPA, DTX4, RAPGEFL1, GSTM1, NFE2L1, TRAK1, RUSC2, NPEPPS,
NDUFC1, PPP6R3, PZP, PRDX1, SNHG14, CDK2AP2, USP11, UNC119B, KMT2B, SEC13, PPP6R1, USH1C, MED12, KIDINS220, AMBRA1, CCR2, CAMK2A, TBC1D13, PARP6, AQP1, TOMM40, CLK3, SMU1, DNAJA4, RPS8,
LIG1, SIRT7, VAPB, ACOT7, FAM193B, CLASP1, COX6B1, ART1, CDK12, TUBA4B, MBD4, NCOA3, RBM14, ATG13, TRANK1, EIF6, CYP4F12, DENND4B, ALDH5A1, HSPA4, DZANK1, TERF2, GRB2, PHLPP2, PDE4DIP,
HOXC11, CCL17, VSNL1, IGBP1, TYRO3, FANCA, BST1, ADIPOR2, ETHE1, BHMT, PLCG2, ARHGEF6, CNNM2, CDK14, ATP1A1, STARD5, ESPL1, GREM1, DDX24, SCNM1, VAV1, HMGN1, UNC13B, SHFL, GIT2,
PSMB3, AFTPH, DNM1, QRICH1, ANKRD46, SIDT1, KIFAP3, SCMH1, MTMR14, RPL18, SIRT6, TAF4, AUP1, OXA1L, YBX3, ERN2, GPR75, MAT1A, PASK, TYK2, CPSF7, GRIK5, CDC25A, HBS1L, CXXC1,
KATNIP, CACNB1, GID8, PLA2G2D, PLA2G4C, STMN2, TG, KCNN1
